CT45A5
Homo sapiens, Harmonizome dataset LINCS L1000 CMAP CRISPR Knockout Consensus Signatures

cancer/testis antigen family 45, member A5. This gene represents one of a cluster of several similar genes located on the q arm of chromosome X. The genes in this cluster encode members of the cancer/testis (CT) family of antigens, and are distinct from other CT antigens. These antigens are thought to be novel therapeutic targets for human cancers. Alternative splicing results in multiple transcript variants. [provided by RefSeq, Apr 2014] (NCBI Entrez Gene Database, 441521)

Link: https://ncbi.nlm.nih.gov/gene/441521
Set type: gene perturbation
Association: gene-gene associations by differential expression of gene A following perturbation of gene B
Measurement: gene expression by L1000 assay

Increased expression (250):
BMP4 HSPB1 S100A8 HMOX1 HSPA1A ASS1 CRYAB SLC38A1 CHAC1 DKK1 NEAT1 PLK2 HERPUD1 MT1X CDKN1A ZNF91 RND3 PCP4 LCN2 CD9 RRAGD NRCAM CA2 PLAAT3 FTH1
TAP1 KRT23 KRT7 PERP EIF5A AMOTL2 PLIN2 MX1 MT1E POU2AF1 NAMPT MT1F S100P CCNG2 MT1G RRAGC ARMCX1 CTSD TPD52L1 PPP1R3C H2AC6 TM4SF1 ADM DUSP5 INPP4B
CLU MT1H PARP12 DDIT3 PPP1R15A CYBA TIPARP CLTB IFI6 SERPINB2 INAVA UBE2L6 ECM1 CFB TGFA S100A11 MVP MFAP3L KLF5 GADD45A SOCS2 RRS1 H2BC5 KANK1 PRSS3
TFPI2 SQSTM1 MT1HL1 IFIT3 TNS3 SNAI2 KRT14 ZIC1 ATF3 H1-2 GAS6 SIK1 CHST15 BLNK ANKRD11 S100A9 EPS8L2 BBX MIR22HG SPINK1 GULP1 DDX21 CCND3 SGCE DNAJB2
SLC30A1 IFRD1 AMIGO2 MT2A IER5 DHRS2 SNAP25 MT1M AKR1B1 PFKFB3 CA12 BTG1 SLC35D1 HTRA1 TRIM22 MAP1LC3B HSPB8 G0S2 CRISP3 RAB29 CEBPB PYCARD SCPEP1 PLXND1 MKNK2
CRCT1 KLF2 RAP2B MGLL PHLDA1 NPC1 DNAJB1 ISG20 TAC1 ITGB4 H1-0 CXCL5 KAZN SST IFI27 RAP1GAP2 EREG ACTN4 RPS27L KLK11 SYNE3 PTK2B TUFT1 DNAJC6 PTGDS
APOD FN1 TRIM29 TSC22D2 HSPA6 KLF6 MBOAT2 TPM1 IL6R TPM2 METRN QPRT GDPD3 ATP6V0B PSCA DUSP4 SLC2A6 CTSA TOB1 CXCL12 HBD CALB1 SERPINB1 MICB RTN4
TNIP1 HK2 STAT1 IRF1 OPTN SUPV3L1 ZNF281 BEX4 GREM1 ZBED2 MAMLD1 ARHGEF2 CTSL HERC6 CYB5R1 LTF WTAP STC2 IFIT1 OLFM4 TUBB6 SP100 LPIN1 KRT5 WNT5B
ANXA1 EPHA2 FOXD1 NID2 GPRC5A ARMCX3 CUX1 VPS4B OSR2 CXCL8 PPP3R1 IL1RN REG1A SMURF2 AKR1C2 BMP2 ZMAT3 TUBA4A PLXNB2 PHACTR2 LMNA L1CAM FST CDV3 SEC62
PSMB9 ISG15 STK26 CAPN1 HSD17B2 KRAS UPP1 CHGB FAM110B GPM6B ELOVL1 TRIP6 SLPI NCDN ADIRF GPNMB SLC7A11 STAT3 CEBPG RHOBTB3 MLLT3 CCN3 PROM1 IRS1 CXCL10

Decreased expression (250):
JPT2, SFTPA2, ANOS1, ADO, SCGB1A1, KIF20A, CDCA4, EGR2, ALDH1A2, NELL2, TMEM204, DPYSL3, NCAPD3, CD99, RANBP1, ACP6, SPRED2, IMPDH2, NQO2, RPS6KA2, CETN2, WFDC2, UNC13B, BIRC5, SHTN1,
HOPX, HMGB3, HAUS4, ILF2, SRSF1, SFTPC, SORD, LSM5, ALDOC, GSTA4, SUPT16H, EGLN3, APEX1, TGFBR2, EPCAM, CCNA2, RHOA, LRIG1, B3GNT1, NUSAP1, SET, POLE2, ESD, TDP1, CSE1L,
DLGAP5, PRDX4, FZD5, LAMP3, RNASEH2A, TRMT5, RBMX, A2M, ASF1B, ANKS1B, SLC25A6, SFTPB, DCXR, SRSF6, TMSB15A, FXYD6, PCYOX1L, ACACA, SNRNP25, LTA4H, SERPINB6, OIP5, RBM3, LTB, TMX1,
CKS1B, FASN, GPC3, TUBB2A, TSPAN6, SFTPD, ACTL6A, LIG1, CLNS1A, SLC16A1, KLHDC2, ECI2, RPS5, ENO1, HP, PRC1, CD93, TMEM14B, SPON1, LAMA4, CCNB1IP1, MTARC2, PAICS, CH25H, ELOVL5,
GSTA1, PCGF2, COG7, EPHA4, HMGB2, SF3B3, RLN1, SPA17, IARS2, EXOC5, PGAP1, DMAC2L, RPL10, FIS1, SIVA1, RPS4Y1, RGCC, CDCA3, MTARC1, CHKB, ELP1, GINS2, IMPA2, CDH5, RPA2,
FABP6, TRIP13, SDHAF3, NUDT21, LGR4, BCLAF1, THYN1, HNMT, PRSS21, RAPGEF5, MAOA, SALL2, TMEM231, TKTL1, CIAO3, COL1A2, GDI2, SLC22A4, ICMT, BPHL, NFATC3, HSD17B8, DEK, DMBT1, LDB2,
SERBP1, CAMK1, EML4, PBX1, MLEC, BCL11B, EIF2AK2, FGFR3, HMGN2, RNPS1, CD1E, ANP32A, RACGAP1, MRTFB, NELL1, F8, VKORC1, ARG2, NETO2, HDAC3, SPARC, PNMA1, SKIC8, OXA1L, ADRA2A,
SCD, UBE2C, CELSR1, TCIM, CD52, ELAVL1, LMAN1, TAF9B, CD83, MCM5, CYB561, EPHB2, ME2, GIMAP4, GNAQ, ATP5F1B, RRM1, TMED7, NUP85, NPR3, TMEM230, RMI1, OGFOD3, CD1C, PRMT5,
SUCLG2, YEATS4, CD1D, GSTT1, TMC5, RNASE6, CDK2, SPC25, ITGA4, TFF3, LAGE3, TPX2, LRRN3, CDS1, HDHD5, C7, SLC37A4, AKAP7, LAPTM4B, IFT88, LSM2, IL27RA, ARL3, STXBP6, CLDND1,
CDK1, NKX2-1, MIA3, SEPHS1, IFT52, APOC2, CHN1, TMEM106C, CXADR, POLDIP3, PIP4K2B, CCT4, CDC42BPB, BPIFA1, RPN2, TFDP1, PRKCB, RNGTT, GLG1, MFNG, COPS4, UQCR10, KIF5C, GFOD3P, CNTNAP2
